# Genes Changed In HD71Q Vs Normal GSE124664

Organism: Mus musculus
Source: Enrichr library HDSigDB Mouse 2021
Set type: gene signatures collected for Huntington's disease research
Resource: https://www.hdinhd.org/

Genes (273):
A4galt, Abca5, Acads, Ackr3, Acrbp, Acta1, Adora2b, Adrb2, Afp, Agpat3, Alg10, Als2, Angptl4, Ank1, Ankrd7, Ano6, Anp32b, Anxa2, Arl2, Atp12a, Atp6v0a2, Atp8b3, Bag1, Bbc3, Bbs2,
Bcas3, Bicdl2, Bid, Bnip3, C1qtnf4, C2cd4a, C2cd4b, C3, Calcrl, Casq1, Cblc, Ccdc137, Ccdc158, Ccne1, Cdc42ep5, Cdh7, Cdkn1a, Cebpa, Chka, Chmp3, Chrna7, Cldn3, Clspn, Cltrn, Cntnap3,
Col12a1, Cpxm2, Crat, Cspg5, Ctcfl, Ctps2, Cxcl5, Cyp11a1, Cyp27a1, Dbx2, Dchs2, Ddb2, Ddit4, Ddx43, Deptor, Dhrs2, Dhtkd1, Dnmt3b, Dnph1, Dok1, Dpf1, Dpp7, Efcab3, Eif1ax, Elavl4,
Eml6, Emp1, Eps8l2, Erp29, Eya2, F12, Fam184b, Fam72a, Fbn1, Fbxl16, Fbxo9, Fbxw8, Fcsk, Fen1, Flrt2, Flvcr1, Fosl1, Gabra3, Gadd45b, Galnt6, Gdf15, Gdpd5, Gldn, Golga2, Gps2,
Gria1, Grin2b, Grm6, Grpr, Grtp1, H2ac4, H3c13, Hmgcl, Hmgxb4, Hmx1, Hrh2, Hspa5, Htr2c, Iah1, Ica1l, Id2, Ier5l, Ifih1, Igfbp3, Il1rap, Insyn1, Jpx, Kcnma1, Kdm5c, Kdm5d,
Klhl4, Lhfpl1, Lingo3, Lmcd1, Loxl3, Lpl, M1ap, Macrod1, Magel2, Maneal, Matn2, Mcm10, Mcm5, Med14, Meiob, Meis3, Mgmt, Mir205hg, Mlh3, Muc16, Mxra7, Myh2, Myrfl, Nanog, Ndfip1,
Ndn, Neat1, Nhlh2, Nipsnap2, Nnat, Noxa1, Npb, Npr3, Npy1r, Nt5c3b, Nudt18, Ogdh, Ogdhl, Onecut1, Ooep, Otof, Otogl, Pam, Parp12, Pcdh10, Pcdh11x, Pdcd6ip, Pdgfb, Pdpr, Pilrb2,
Pir, Piwil2, Pla2g2a, Pla2g4c, Pla2g6, Plcb1, Plch1, Pls3, Pold4, Polh, Polr2j, Pou6f2, Ppp1r17, Prkn, Prkx, Prodh, Prpf19, Psmc3, Ptchd1, Ptgr1, Pudp, Rad51, Rasal2, Rasd1, Rbbp4,
Rbbp7, Rbm46, Rbmx2, Rdm1, Reps2, Rhob, Rhou, Ripor2, Rn7sk, Rnf20, Robo3, Rps28, Rrp12, Rwdd2b, S100a11, S100a14, Samd15, Scrn3, Sdr42e1, Serpinf1, Slc1a1, Slc1a2, Slc1a6, Slc24a3, Slc38a5,
Slc39a14, Spata18, Spata20, Sry, Stac, Stap2, Sult1a1, Susd5, Syap1, Synpo2, Sytl2, Tbl1x, Tdrd5, Thnsl2, Timp4, Tmc4, Tmem132c, Tmem132d, Tmem144, Tmem64, Tmsb4x, Tnfrsf10b, Tnn, Toe1, Tpm2,
Trappc9, Trim61, Trim69, Trpv4, Tshz2, Ttc13, Txlng, Ufd1, Uhrf1, Upk3b, Utp20, Vwf, Wdpcp, Xdh, Xkr4, Xrra1, Zc3h6, Zfhx4, Zfp30, Zfp57, Zfx, Zmat3, Zrsr2-ps1

Study: GSE124664
